Organism: Homo sapiens
Source: Enrichr library RNAseq Automatic GEO Signatures Human
Set type: genes differentially expressed between conditions of a GEO RNA-seq study

Up-regulated or higher (250):
ABI3BP, AC127070.1, ACTN1, ADGRE5, ADM, AHR, AHRR, AK5, ALCAM, ANGPT1, ANLN, ANXA1, APBB2, APCDD1, APOBEC3B, ARHGAP18, ARHGAP22, ARL4C, ASF1B, AURKA, AXL, BASP1, BCAT1, BICC1, BIN1,
BMPER, BOC, BUB1B, C3, CADM1, CALHM5, CASP4, CCBE1, CCDC80, CCL5, CCN3, CCN4, CCND1, CD109, CD36, CD9, CDH13, CELSR1, CEMIP, CENPF, CEP55, CHN1, CHST1, CLDN11, COL12A1,
COL14A1, COL15A1, COL1A1, COL1A2, COL5A1, COL6A1, COL6A2, CPA4, CRIM1, CRISPLD2, CTHRC1, DCLK2, DDAH1, DDIT4, DKK1, DPYD, DPYSL2, DRAM1, DUSP6, E2F7, ECM1, EDIL3, EGFLAM, EGFR, EHD3,
EML1, ENPP2, EPDR1, ERMN, ERRFI1, ETV1, F2R, F2RL2, FAP, FAR2, FAT4, FBN1, FHL2, FJX1, FMN2, FN1, FOSL1, FOXF1, FSCN1, FZD6, GAS6, GATA6, GCNT1, GDF15, GEM,
GLI2, GLIPR1, HACD2, HEG1, HES1, HJURP, HK2, HMGA2, HYCC1, IFI44L, IFIH1, IFIT2, IGFN1, IL6ST, ITGA1, ITGA11, ITGA4, ITGA5, ITGB5, JCAD, JPH2, KIF26B, KITLG, KRT18, LACTB,
LAMA1, LAMB3, LIFR, LMO7, LOXL2, LPXN, LTBP1, LTBP2, LXN, MAP1B, ME1, MEGF6, MELK, MGAT5B, MICAL2, MKI67, MME, MOSPD1, MPP1, MRC2, MTHFD2, MYLK, MYOF, NAV2, NCAM2,
NHSL2, NID2, NLRC5, NR2F1, NRG1, NRP1, NT5E, NTM, NUAK1, NUCB2, OAS2, OASL, OLFML3, P3H2, PAM, PDE3A, PDE4B, PDE5A, PDGFRB, PDIA5, PERP, PHLDA2, PID1, PLAUR, PLEKHA6,
PLOD2, PLP2, PODNL1, PRKCA, PRND, PRNP, PROCR, PRR11, PRSS23, PTX3, RAB31, RASD2, RCN1, RFTN1, RGS2, RND3, RPS27L, RRM2, RSAD2, S1PR3, SCG2, SCN3A, SDC1, SEL1L3, SEMA3A,
SERPINE1, SFRP1, SH2B3, SH3RF3, SLC12A8, SLC16A3, SLC16A6, SNAP25, SNTB1, SOCS5, SPOCD1, SPOCK1, SPP1, SRGN, SRPX2, STC1, STEAP1B, STEAP3, STK17B, SYNJ2, SYTL2, TACC3, TES, TFAP2C, TFPI2,
TGFBR1, TGM2, THBS1, TIMP3, TK1, TM4SF1, TMEM132A, TMEM158, TMEM178B, TNC, TNFRSF10B, TOP2A, TOX2, TPM1, TPM4, TPX2, TXNRD1, UBE2C, USP53, VCL, VEGFA, VEGFC, WNT5A, XAF1, ZNF469

Down-regulated or lower (250):
ADCY1, ANKRD10, MAST4, RUNX1, NHLRC3, ATG2A, MTCL3, BHLHE22, MEGF9, DCT, IRS2, TLE2, ST3GAL6, CLCN5, P2RX7, CADM4, GMIP, LZTS1, SORL1, ATP10A, SGCD, TPCN2, FOXD3, CERS4, ADCY2,
MXI1, ARRDC4, EDNRB, ST6GALNAC2, ACVR1C, CRACD, RP11-106M3.2, PKNOX2, STX7, TYRP1, FOXO4, ST8SIA6, PLCL2, ID4, CITED1, BCL7A, SMAD6, HCN3, PTPRM, PRAME, STARD9, FARP2, AFF3, GAB1, CBLB,
SPTBN2, RHOJ, TMEM145, FXYD3, GFPT2, TRMT9B, C21orf91, AKAP19, RAB38, RP13-726E6.2, RAB11FIP4, NRG3, EMP1, SLC6A6, CACNA1H, NLGN1, KCNN2, MYO1D, TSPYL2, CHCHD6, PHLPP1, TMPRSS5, STARD5, HSPA12A, PER3,
PARD6G, MYRF, CBX7, LRRTM4, PPP2R5B, SOX6, OTUD1, LMTK1, CABLES1, IGSF3, BBS5, BBC3, TNS1, IGSF11, VAMP2, FBXO44, ASRGL1, PDZD2, MYO18A, SATB1, FN3K, SAT1, SLC25A29, RAP1GAP, OVOS2P,
PLXNB1, RAB3C, PTEN, SCD5, BHLHE41, PCDH1, PIK3R3, ZBTB37, H2BC21, TFAP2A, CERS1, GJA3, PRKCE, GAS1, TMCC2, NATD1, CDK5R1, TTYH2, SOX4, CX3CL1, ROPN1B, ABCB5, AMZ2P1, BAAT, MTURN,
STAT5A, MCF2L, BAHCC1, GYG2, PRIMA1, GALNT3, SOX5, TGFBR2, CDK2, EGFL8, SEPTIN4, SOCS6, OTX1, SLC25A13, PDE3B, PTPRJ, MATN2, MNMIP1, RFTN2, GAB2, HTR7P1, GDF11, TRIB2, LONRF1, NHSL3,
CYP7B1, N4BP2L1, CPM, FAM222A, MAPT, CA8, AP1S2, BEST1, SEMA6D, TERT, RP11-726G1.1, GPR158, CHRNA7, BCL2A1, MGAT4A, AKAP12, CCSAP, NHSL1, B3GAT1, RAMP1, EZH1, DIPK1C, ANKS1B, UBE2O, TMOD1,
CALCOCO1, CAPN3, ST6GALNAC3, GPM6B, SEMA6C, JMJD7-PLA2G4B, EGLN3, SLC24A5, PLCL1, ID2, UNC13D, WSB1, ASPA, VEPH1, SULT1C2, TSC22D1, DTX4, PLP1, SHROOM4, SEMA7A, PLEKHH1, GDPD5, BAIAP2L1, SOX13, C12orf76,
UBAP1L, PIR, HES6, MOB3B, LPAR2, GAPDHS, EFNA1, DUSP22, TRPM1, STXBP6, IL17D, SHC4, HOXD1, ERBB3, SESN3, TUBB4A, VANGL2, PLEKHG3, SEMA6A, MLANA, PRDM7, FRMD5, LSAMP, CRYL1, CELSR2,
KIAA1549L, NRXN3, IMMP2L, STARD13, TMEM51, SIRPA, DIPK1B, CDC42EP4, COL27A1, LAMC3, WDR91, SLC25A27, TFEB, PHACTR1, MPZ, GNAO1, AIF1L, RXRG, KNDC1, PLA2G6, TYR, NAV1, SLC23A2, STK32A, CADPS

Gene list: Rare Variability Drug-Induced Mode GSE97679 3
Study: GSE97679
